Organism: Homo sapiens
Source: Enrichr library RummaGEO DrugPerturbations 2025
Set type: genes differentially expressed after treatment with a drug or compound
Resource: https://rummageo.com/

Up-regulated or higher (1224):
AAMDC AARS1 ABCA6 ABCA8 ABL1 ABL2 ACACA ACBD3 ACLY ACO1 ACOT7 ACSL3 ACSL4 ACTG1 ACTR1A ACVRL1 ADAM15 ADAM23 ADAM9 ADAMTS6 ADAMTS7 ADAMTS9 ADAMTSL1 ADGRA3 ADGRG6
ADGRL2 ADGRL4 ADSS2 AEN AFAP1L1 AFG2A AGPAT5 AGPS AHCTF1 AHCY AHNAK2 AJUBA AKAP12 AKT3 ALCAM ALDH18A1 ALDH1A2 ALDH1A3 ALDH1B1 ALPK3 ALX1 AMOTL1 AMOTL2 ANAPC1 ANGPT2
ANGPTL2 ANGPTL4 ANKRD50 ANLN ANO10 ANO4 ANTXR2 ANXA2 ANXA5 AP1S1 AP3B1 APBB2 APOLD1 APP ARF4 ARFGEF2 ARFGEF3 ARHGAP10 ARHGAP11A ARHGAP22 ARHGAP23 ARHGAP24 ARHGAP28 ARHGAP29 ARHGAP9
ARHGEF15 ARHGEF28 ARL5B ARMC9 ARMCX1 ARMCX2 ARPC1A ARPP19 ARSJ ART4 ASAP2 ASCC3 ASF1B ASPH ASPM ATF6 ATG4A ATL3 ATP11C ATP6V1D ATP8B1 AUNIP AURKA AURKB AXL
B3GLCT B3GNT5 B4GALT2 BACE2 BAG4 BCAR3 BCHE BCL10 BCL6B BIRC5 BLTP2 BMAL2 BMP4 BMPR1B BMS1 BMX BNC1 BPNT2 BRCA1 BRIP1 BTBD1 BTBD10 BUB1 BUB1B BZW1
BZW2 C17orf58 C1GALT1C1 C1QTNF5 C4orf46 C8orf48 CABLES1 CACNA2D1 CALCRL CALU CAMK2N1 CAMSAP2 CAND1 CANX CAPN2 CAPRIN1 CAPZA2 CARD10 CARD6 CASP7 CAV1 CAV2 CAVIN1 CBX2 CC2D2A
CCDC71L CCDC80 CCN2 CCNA2 CCNB1 CCNB2 CCND1 CCNE2 CCNF CCT2 CCT3 CCT4 CCT6A CD109 CD276 CD59 CD93 CDC20 CDC23 CDC25A CDC25C CDC27 CDC42BPA CDC42BPB CDC42EP5
CDC50A CDC6 CDCA2 CDCA5 CDCA7L CDCA8 CDH11 CDH13 CDH5 CDK1 CDK14 CDK17 CDK4 CDKN3 CDYL2 CENPA CENPE CENPF CENPI CEP170 CEP55 CERK CFAP54 CFI CFL2
CGNL1 CHEK1 CHRNA5 CHST1 CHST3 CIP2A CISD1 CKAP2 CKAP2L CKAP5 CKS2 CLCN3 CLCN4 CLDN11 CLDN12 CLDN14 CLEC14A CLIC4 CLMP CLSPN CLTC CMSS1 CNN3 CNRIP1 CNTNAP3
CNTNAP3C COL1A2 COL4A5 COL4A6 COL5A1 COL5A2 COL8A1 COPA COPB2 COPG1 COPS4 CORIN CPSF2 CPXM2 CRIM1 CRK CRYBG3 CSE1L CSNK1A1 CSNK1G1 CSNK1G3 CSRP1 CTHRC1 CTNNA1 CTNNB1
CTNND1 CTSL CTTNBP2NL CUL4B CUL5 CYFIP1 CYSTM1 DARS2 DBN1 DCAF12L1 DCAF6 DCBLD1 DCBLD2 DCUN1D3 DDB1 DDR2 DDX1 DDX52 DEPDC1 DESI2 DHCR7 DHX29 DHX34 DHX40 DHX9
DIAPH3 DIP2B DIPK1B DIPK2B DIXDC1 DKK1 DKK3 DLC1 DLGAP5 DNAJB4 DNMBP DOCK1 DOCK4 DOCK6 DOCK7 DOK4 DOK5 DPY19L1 DPYSL3 DST DSTN DTD1 DTYMK DUSP14 DUSP4
DYNC1H1 DYNC1I2 DYNC2H1 DYNC2I2 DYRK3 E2F7 ECI2 ECPAS ECSCR ECT2 EDIL3 EDN1 EEA1 EFEMP1 EFNB1 EFNB2 EGFL7 EGFR EHD4 EI24 EIF1AX EIF2B2 EIF2S1 EIF2S2 EIF4E
EIF4G1 EMC1 EMCN EML1 EMP1 ENAH ENO1 ENTPD7 EPAS1 EPB41L2 EPB41L3 EPB41L5 EPHB2 EPHB4 EPN2 EPOP EPRS1 ERCC6 ERCC6L ERG ERRFI1 ESCO2 ESM1 ESPL1 ETF1
ETV5 EXO1 EXOC5 EXOC6 EXOC6B EXT1 EXT2 EXTL2 F11R F2R FABP5 FAF2 FAM111B FAM114A1 FAM124A FAM124B FAM171B FAM174B FAR2 FARP1 FARP2 FAT1 FBLIM1 FBN1 FBN2
FBXL7 FBXO21 FBXO28 FBXO30 FBXW11 FDPS FEN1 FER FERMT2 FEZ2 FGD1 FGD5 FGF13 FGF16 FHL2 FILIP1 FJX1 FKBP10 FKBP14 FKBP9 FLNB FLNC FLRT2 FLRT3 FLT1
FMNL2 FN1 FNBP1L FNDC3B FNDC4 FOCAD FOSL1 FOXC2 FOXL1 FOXM1 FRMD4A FRMD5 FRMD6 FRYL FSCN1 FSTL1 FUT1 FUT8 FZD4 G3BP1 G3BP2 GABBR2 GABPB1 GALNT1 GALNT15
GAN GARS1 GART GAS2L3 GBE1 GBX2 GDF15 GDF3 GEMIN5 GFPT1 GGH GINS1 GINS2 GINS3 GIPC2 GJA1 GJD3 GLCE GLRX3 GMNN GNA11 GNAI1 GNB4 GNG12 GNPNAT1
GOLIM4 GOLM1 GOSR2 GOT2 GPC1 GPR161 GPR176 GPR37 GPR4 GPRC5A GPRIN1 GPT2 GRB10 GSDME GSPT1 GTF2IRD1 GTF3C4 GTSE1 H1-1 H1-3 H1-5 H2AC11 H2AC20 H2AC21 H2AC4
H2AZ1 H2BC14 H2BC18 H2BC4 H3C7 H4C15 HACD3 HBS1L HDAC2 HDGFL3 HDLBP HEATR5A HECTD1 HECW2 HES2 HJURP HMGA1 HMGA2 HMGB3 HMMR HNRNPLL HOMER2 HOXA10 HOXA11 HOXA5
HOXC9 HOXD1 HOXD3 HOXD4 HOXD8 HOXD9 HRNR HS2ST1 HSD17B12 HSP90AB1 HSP90B1 HSPA13 HSPA4 HSPA4L HSPB8 HSPG2 HYAL2 HYOU1 ICAM2 IDE IFI27 IGF2BP1 IGF2BP2 IGF2BP3 IGFBP2
IKBIP IL6ST ILF2 INHBA INSYN2B IPO11 IPO5 IPO7 IQCJ-SCHIP1 ITGA2 ITGA3 ITGA5 ITGAV ITGB1 ITGB8 ITPR2 ITPRID2 ITSN1 JADE3 JAG2 JAM3 JPT1 JPT2 KANK1 KANK2
KATNAL1 KCNAB1 KCNF1 KCTD3 KDELR2 KDELR3 KDM1A KDM5B KHDRBS3 KIAA1191 KIAA1549 KIF11 KIF14 KIF15 KIF18A KIF1B KIF1C KIF20A KIF20B KIF23 KIF26A KIF2C KIF3B KIF4A KIF5B
KIFC1 KIRREL1 KIT KLHL13 KLHL23 KLHL7 KNL1 KPNA2 KPNA6 KRT18 KRT19 KRT7 LAMA4 LAMA5 LAMB1 LAMC1 LAMC2 LAMP2 LAPTM4B LARP4 LARS2 LATS2 LDHA LDHD LDLR
LGALS1 LGMN LHFPL2 LHFPL6 LHX6 LIMA1 LIN7C LIPG LMAN1 LMCD1 LMNB2 LNX1 LOC102724560 LOXL2 LPCAT2 LRIG3 LRP12 LRP6 LRPPRC LRRC17 LRRC40 LRRC49 LRRC59 LRRC8A LTBP3
LUZP1 LXN LYPD1 LYPD6 LYPLA1 MAD2L1 MAFF MAGED2 MAGI3 MALL MALSU1 MAN1A2 MAN2A1 MANSC1 MAOA MAP3K20 MAP4K4 MAPK12 MAPK6 MARCHF3 MARCKS MBNL2 MCAM MCC MCFD2
MCM10 MCM4 MCM7 MCTP1 MDFI MDM2 MECOM MED12 MED20 MEDAG MELK METAP2 MEX3B MEX3D MFAP2 MGA MGP MIB1 MICAL2 MINPP1 MIPOL1 MLEC MLIP MMP10 MMP12
MMP14 MMP16 MMRN1 MMRN2 MNAT1 MOCS1 MORF4L2 MPP4 MPZL1 MRPL15 MRPL30 MRPS27 MSH6 MT2A MTHFD1L MTMR2 MTMR6 MXRA7 MYBL2 MYCT1 MYG1 MYH10 MYL6 MYL6B MYO10
MYO1B MYO1D MYO1E MYO5A MYO6 MYOF NAA15 NAA50 NALF1 NAV1 NAV3 NBAS NCAPG NCAPH NCBP1 NCEH1 NCKAP1 NCS1 NDC1 NDC80 NDN NDUFS1 NDUFS5 NECTIN2 NECTIN3
NEDD4L NEGR1 NEIL3 NEK2 NEK7 NETO2 NF2 NHSL1 NLGN4Y NMD3 NNMT NOX4 NQO1 NR2F1 NR2F2 NR5A2 NRARP NRAS NREP NRIP1 NRIP3 NRP1 NRP2 NSD2 NT5DC2
NUCKS1 NUDCD1 NUDT11 NUDT21 NUDT4 NUP155 NUP205 NUP93 NUP98 NUSAP1 NXN OAT OGFOD1 OSBPL6 OSBPL9 OSTC OTUD7B P4HA1 P4HA2 P4HA3 PACSIN3 PAFAH1B2 PAICS PALM2AKAP2 PALMD
PALS1 PANK3 PAPSS1 PAPSS2 PARPBP PARVA PAWR PBK PBRM1 PCCB PCDH17 PCDHAC2 PCDHGA11 PCLAF PDCD11 PDCD1LG2 PDCL PDE10A PDE3A PDE4B PDE7B PDGFA PDGFB PDIA4 PDIA6
PDLIM3 PDLIM4 PDLIM5 PDS5A PECAM1 PEG10 PELO PERP PFKM PFKP PGF PGM2 PGM2L1 PGM3 PHACTR2 PHETA2 PHF14 PHF6 PHKA1 PHLDA1 PHLDB1 PHYHIP PIGN PIK3C2A PIR
PKIA PKIG PKM PKP4 PLA2R1 PLAA PLAT PLEKHA8 PLEKHG1 PLEKHG5 PLIN4 PLK1 PLK2 PLK4 PLOD2 PLPP3 PLS3 PLSCR4 PLXNA2 PMEPA1 PNMA2 PODXL POGLUT2 POGLUT3 POLA1
POLR1F POLR2B POLR3B PON2 POPDC1 POPDC3 PPFIBP1 PPIL1 PPP1R3B PPP1R3C PPP2CB PPP3CA PPP4R1 PRC1 PRDX1 PRDX4 PRELID2 PREX2 PRICKLE1 PRKAA2 PRKAR1A PRKAR2A PRKCI PRKCSH PRKDC
PROCR PRR11 PRR29 PRSS23 PRXL2A PSD3 PSMB5 PSMC3 PSMD1 PSMD11 PSMD14 PSMD2 PTGFRN PTGR1 PTMS PTPN11 PTPN14 PTPN21 PTPRB PTPRF PTPRG PTPRK PTTG1 PTTG1IP PUS7
PVR PXDC1 PXMP2 PYCR1 PYDC1 PYGO1 RAB23 RAB33B RAB3B RACGAP1 RAD51 RAI1 RAI14 RALA RAN RANBP17 RANBP2 RAPGEF3 RAPGEF4 RAPGEF5 RARB RASAL2 RASIP1 RASSF8 RB1CC1
RBFOX2 RBMS3 RCN1 RDX REEP3 RELL1 REST REXO2 RFLNA RFWD3 RGS5 RHBDF1 RHOB RHOJ RLIM RNF121 RNF152 RO60 ROBO1 ROCK2 RPL26L1 RPS27L RPS6KA2 RRM1 RRM2B
RSPO3 RSPRY1 RTL1 RTL6 S100A9 SACK1D SACS SAE1 SAMD5 SASH1 SCAMP1 SCARB2 SCD SCHIP1 SCN5A SDC1 SEC13 SEC14L1 SEC23A SEC24A SEC24D SEC31A SEL1L SEMA3A SEMA3F
SEMA6B SEPHS1 SEPTIN10 SEPTIN11 SEPTIN2 SEPTIN8 SERPINA5 SERPINE1 SERPINH1 SERTAD4 SETD7 SFRP1 SFXN1 SGCB SH3BP4 SH3D19 SH3GL1 SH3GLB1 SH3PXD2B SHANK3 SHC1 SHCBP1 SHE SHMT2 SHROOM4
SIPA1L2 SKA1 SLC12A2 SLC16A1 SLC19A1 SLC25A15 SLC29A1 SLC30A9 SLC35E4 SLC35F2 SLC35G2 SLC38A2 SLC39A14 SLC44A1 SLC4A7 SLC7A1 SLC7A11 SLK SLTM SMAD1 SMARCA1 SMARCA5 SMARCC1 SMTN SMURF2
SNCAIP SNCG SNRK SNTB2 SNX12 SNX6 SNX7 SNX9 SOCS6 SOX17 SOX7 SPAG5 SPART SPATS2L SPC24 SPDL1 SPECC1L SPINK5 SPIRE1 SPNS1 SPNS2 SPRY2 SPRY4 SPSB1 SPTBN2
SQLE SRFBP1 SRI SRP54 SRPK1 SRPX SRPX2 SRRM3 SSR3 ST6GALNAC3 STARD13 STC2 STEAP1 STIL STIP1 STMN1 STT3A SUGT1 SUPT16H SUSD5 SUV39H2 SWAP70 SYNJ2 TACC1 TACC2
TACR1 TANC1 TAX1BP3 TBC1D16 TBC1D30 TBC1D9 TBL1XR1 TBX18 TCIM TCN2 TCP1 TEAD1 TEAD2 TEAD4 TEDC2 TEK TENM3 TFDP1 TFF3 TFPI TFRC TGFB2 TGM2 THBS1 THOC5
THSD1 THSD4 THSD7A TIE1 TINAGL1 TIPE3 TJP1 TJP2 TK1 TM4SF18 TMED7 TMEM132A TMEM200C TMEM237 TMEM263 TMEM47 TMEM54 TMEM98 TNFAIP1 TNFRSF10B TNFRSF10D TNFRSF12A TNFSF15 TNPO1 TOP2A
TOR1AIP2 TP53I3 TPI1 TPST1 TPX2 TRAF7 TRAM2 TRIM37 TRIO TRIP12 TRIP13 TRIP6 TRNP1 TSKU TSPAN12 TSPAN5 TSPAN6 TSPAN8 TSPYL5 TTK TTL TTLL10 TUBA1A TUBA1B TUBA1C
TUBB TUBB3 TUBB4B TUBB6 TUBG1 TWF1 TWSG1 TXNDC17 TXNDC5 TXNRD1 TYMS TYRO3 UACA UAP1 UBE2C UBE2S UBE3A UBQLN1 UBR3 UBTD1 UBTD2 UCK2 UGDH UGGT1 UHRF1
UNC13B UNC45A USP12 USP22 USP9X UTP20 VANGL1 VCP VDAC1 VIM VIRMA VKORC1L1 VMA21 WASHC4 WASL WDFY3 WDHD1 WDR76 WEE1 WNK3 WSCD1 WWC2 WWTR1 XPOT XPR1
XRCC5 YES1 YIPF5 YME1L1 YWHAE YWHAG ZBTB38 ZC3HAV1L ZDHHC13 ZDHHC16 ZFPM2 ZFR ZFTA ZFYVE9 ZMAT3 ZMYM4 ZNF148 ZNF436 ZNF608 ZNF627 ZNF704 ZW10 ZWILCH ZYG11B

Down-regulated or lower (1059):
PDE4A, DTX4, PAN3, GPCPD1, GPR55, SLCO3A1, ARHGAP30, CASP1, UNC119, ACD, GCNA, RAB11FIP4, RNASE6, ZNF316, SLC18B1, LPXN, KIZ, CILP, SH3BP2, DMAP1, ASB14, TJP3, ADA2, PLCG2, RPL36A-HNRNPH2,
TMEM86B, SPATA13, NUP210, ACSL5, ARHGAP27, TNRC18, APBB1IP, SPNS1, FBRS, LTBP4, SIRT7, P2RX5, IQSEC1, ZNF506, ZNF33A, MARCHF9, GPRIN3, OSBPL7, NIBAN3, SLFN12L, SZT2, OGFR, CBFA2T2, PSMB9, MIGA2,
WAS, HLA-DQA1, ZNF844, IDUA, CLEC7A, IL17RA, UNC13D, XCL2, PIK3IP1, DOK3, PIP4P1, MAPK13, MAF, RHBDF2, PI4KA, PITPNM2, MNT, SYVN1, CALCOCO1, ANKRD13D, LIMD2, KAT2A, CSNK1D, SPINK2, ASAH1,
ARHGAP33, DOK1, PARP8, KCNN4, SELL, BATF, RGS2, SEC14L2, IRF1, DENND1C, NEK8, DVL3, VPS11, TLR6, RIPOR2, TNFAIP8, ATP13A1, GIGYF1, ZACN, PYROXD2, RNF167, TSEN54, DBNL, PRKCD, BTN2A1,
IKZF1, IRF3, SLC7A6OS, PMP22, SLC25A28, HSPA6, CD163, TRIM52, FBRSL1, SLC26A6, CYBC1, DTX2, SGSH, IL11RA, MYD88, NKTR, NLRC3, CARNS1, PPM1M, VAMP1, C2CD2L, FBXW4, RAB4B, MPO, SCIMP,
CSTA, CLK3, RUBCN, GPR35, FXYD5, NOXA1, PEDS1, RASAL3, FOLR2, LENG8, HNRNPA3, CD96, ANKRD13A, IFNAR2, PABIR3, SETDB2, ITPRIPL1, TTC31, PTPN18, GFRA2, RBM33, TMEM94, PPM1K, TAF1C, DTX1,
ADGRE3, MIF4GD, CCNDBP1, ATG16L2, SKAP1, GDPD5, PLEKHA2, SNX20, P2RX7, RXRB, PTK2B, PDE6B, IL12RB1, CD86, CNPPD1, TMEM131L, LFNG, CLCN6, ITGA4, CCDC57, ACAP1, HERC6, TLR1, PLAAT4, VAMP8,
STARD3, TGFB1, ADGRE2, PSMB10, SLC12A9, HECA, ANKZF1, OTUD5, TMEM116, DIAPH1, PPP6R1, ST8SIA1, DDX39B, ATP5F1D, ZNF44, NCR3, STRADA, CDK11B, POU2F2, CD1E, SEMA7A, XAF1, KMT2B, HACD4, TMEM71,
ZNF831, ELMOD3, DEGS2, SBK1, COASY, RNPEPL1, TRIM73, CASS4, L3MBTL1, CAMTA2, FMO5, DCAF8, RCOR3, ADAR, PAX5, OFD1, CEBPD, TARBP1, DDX17, NHLRC3, IL18RAP, CROCC, PNPLA2, TP53I13, MICAL1,
PHF8, ZNF789, TIPE2, NFYC, TSLIG3C, MAST3, CCDC120, ALOX15B, S100Z, ADGRE5, MNDA, CCDC88B, CYFIP2, CARD11, PILRA, MYLIP, CEPT1, OR56B1, MS4A14, NBPF11, SEMA4A, TYK2, CENATAC, IKZF5, SCML4,
TRPV2, IL18BP, PHF1, SYTL3, PRDM8, CD2, GIPR, ITGAL, CXXC1, ATG10, IKBKB, MOB3B, KLHDC4, CREBRF, IL18, ARRDC5, GOLGA8B, NAGK, CUL9, TBC1D10A, CCM2, AGAP6, PITPNM1, C10orf105, SLC28A3,
MYO1F, ANKMY1, TIAM1, R3HDM2, STK4, HLA-DPA1, TAF10, ERO1B, PRR14, PTPN6, AVPR1A, ABHD3, SETD1B, UBALD2, PRPF38B, IL2RG, SEC14L3, TPH1, PLEKHO1, RABGGTA, GRIPAP1, SLC44A2, ZNF385A, AKT2, EML3,
PRICKLE3, GCA, SHFL, MAPK8IP3, CORO1A, OCEL1, TEPSIN, P2RY14, BTAF1, BCL3, PER2, PPTC7, CEACAM4, IRAG2, TAFAZZIN, SDR39U1, ZNF76, FCER1A, MTHFR, TMEM259, BTN3A3, PATL2, TTYH2, PTCRA, GLI4,
GAK, TSPYL2, NRROS, ALDH3B1, CIC, ZNF345, LMTK1, GRK3, HNRNPUL2, RNF166, SERPINF2, TSSK3, INPP5D, CYTH1, ZBTB48, CENPT, TRIM22, ARID3B, UPF3A, INPP4A, ZNF335, ORM2, TNFRSF13C, CLSTN1, GRK2,
VNN2, IKZF2, LONP1, ADAMTSL4, PIK3R6, KRI1, SAFB2, PTPRCAP, STAMBPL1, DNAAF3, NPIPB9, TTLL3, MADD, MYO1G, PPP1R9B, LCP2, RNF227, PIK3R1, ZNF688, ARHGEF6, PHKG2, SLC46A3, POU6F1, NBEAL2, XAB2,
CTSO, PCIF1, CD37, ALPK1, ZNF276, TRADD, STXBP2, LASP1NB, COL4A3, GDPD3, ALG13, TTC24, NR4A1, ST3GAL5, STIM2, APOL2, ARHGEF1, RINL, SATB1, PLXDC2, DGLUCY, SLAMF1, CD19, GSTK1, RABL2A,
WDR37, AUTS2, HLA-DMA, STAT4, DNAH1, GMIP, CCND3, GPSM3, VMAC, IFI30, INTS6L, GPA33, STAT6, CDKN1C, VILL, HENMT1, PCMTD2, TCIRG1, GNA15, KCNMB1, PHYKPL, EML2, ZNF699, NLRC4, IGFLR1,
GLCCI1, DOCK2, PNKD, ADPGK, MBOAT1, VAMP2, INAFM1, PARVG, PEAK3, FYRD1, PTGER2, IQGAP2, OSBPL2, SAXO4, CAPN3, SUSD3, LILRA6, NLRP4, NOP53, HEXD, ABCA2, RNASEH2B, RAC2, VAV1, FYB1,
IFFO1, FOLR3, ARHGAP9, GAB3, STK40, JMJD7-PLA2G4B, MPPE1, RNASET2, HLA-C, MAP2K7, SYTL1, HLA-E, FGD3, TRIM56, ATXN2L, CNNM3, KIF21B, WDFY2, DND1, SCAF4, MASP2, ARL4C, DENND2D, BCL11A, PHF11,
INPPL1, KLF2, LTB4R, AGER, AKNA, ENGASE, DNM2, GPS2, SNX10, WIPF1, RASSF3, PRKCQ, ZAP70, TNFSF13B, RHOH, N4BP2L2, HLA-DRB1, GCH1, GABPB2, ZNF83, EZH1, TMEM268, CHKB, MDM4, TRIM38,
ARAP1, FBXO44, ZNF706, UTS2, DOCK11, CCDC146, SASH3, RBBP6, MAP2K3, SUGP2, RSRP1, APOBEC3G, CCR2, SYK, FERMT3, IL10RA, ARHGAP25, SPG11, OGT, SMKR1, SECISBP2, HNRNPH3, BIN2, CD48, PAG1,
SLC35H1, GNPTG, GABBR1, PHF12, UVSSA, USP25, PPFIBP2, ABHD18, GLRX, DEDD2, SPG7, CXCR5, CRTC1, TEC, ICAM5, ZFP36, KAT2B, SCAF1, UBAP1L, NSUN5, TTC39C, SRRM2, PRAF2, RASGRP2, F5,
PLCB2, CRTC2, TTC32, KLHDC7B, ICOS, KIAA0513, IL21R, TRIB2, ZNF865, VAMP4, SH2D2A, KCNAB3, DPEP3, TMPRSS13, RARG, LRRN2, CADPS, ZRSR2, STX16, ATP8A1, OGG1, RASA4, PTPN22, AGAP5, NEURL1,
SLC27A3, ARRB2, RABL2B, ERCC5, MOB3A, HCST, C1D, OAS2, FAM110A, FHIP1B, APOL6, SLC9A8, FCHSD1, C9orf72, SP140L, ISG20, RNF31, RALGPS1, ZNF655, CLASRP, ARRDC1, CYB561D1, RPS6KA1, SIDT1, SFI1,
CYP2D7, SLC37A2, ARID5A, GGA3, DEF6, CDK11A, FMNL1, ZNF641, CHERP, MKNK1, PARP6, SLC7A8, NPIPA2, FCHO1, ARHGAP4, NDOR1, RNF213, MYOM1, CLCN7, NEU3, ERMN, DOK2, RGS14, REC8, LGALS8,
MLLT6, PPAN-P2RY11, CNOT3, RFFL, ASIC3, CLEC1B, TAB3, SLC25A42, LRRK2, FNBP1, ZBTB7A, IL27RA, MSL2, ZNF558, RHOXF1, LUC7L3, CDC25B, ATP10A, PCDHA6, CLDN15, ZDHHC17, P2RY13, ARMH1, C11orf21, SSH3,
IKZF3, CCDC88C, CELF2, SLC15A2, AVIL, TPCN1, OVGP1, NLRP1, PABIR2, RCSD1, ABHD17A, PRR33, CD47, SAMD3, ADAMTS10, MZF1, IPCEF1, DNAJC4, WHAMM, FAM209A, ARSG, CTSH, NDUFA2, STAT5A, PSTPIP1,
MAN2A2, LGALS12, SIGLEC5, SPSB3, LETMD1, EME2, S100A4, ATP2A3, BLOC1S3, SMAP2, ZNF700, TESK1, GBP2, APOL3, GSDMB, CDH26, MIDN, COQ8A, PCF11, RAD9A, PSMB8, ZNF518A, AMY2B, LTB4R2, SNX15,
STK17B, APOL1, YPEL3, NT5C, USP36, SEZ6L, PBX2, ZNF212, FYN, TMCO6, SP2, LRRC37B, SLC25A35, LY6G5B, LOC102724971, AHDC1, ZNF846, NUGGC, PIP4K2C, RIC3, MXRA8, PARP10, METTL25B, ELMO2, FUS,
OR52N4, ZFP36L1, NTN5, SLC25A45, C5orf58, ZBTB7B, BICRA, TRIM14, PHF21A, SFMBT2, PHKA2, B3GALT4, TBC1D10C, TRAT1, TYSND1, KDM2A, WDR81, C2orf68, POLG2, NCKAP1L, UBA7, RASSF1, MBD6, TNFSF12, PAXX,
S1PR4, CYB561D2, TYROBP, HDAC10, STK10, ZNF444, TBX19, PLA2G7, ATG4D, LHPP, BMAL1, NXF1, RARA, TMC6, FBP1, APOBR, CACNA2D2, OR3A2, GFI1, ZC3H6, VDR, ARSA, RSKR, IRF5, GGT7,
TRAPPC10, MYO15B, COA5, PARP15, DNASE1, RPL28, MS4A6A, NHERF1, SIPA1, PKN1, CD52, NFATC2IP, ZC3H12B, PCSK7, NPRL2, KCTD13, PPIL2, MS4A4A, IRF9, HNRNPD, CDC42BPG, ABTB1, CRIP3, CD7, SIK3,
NFKBID, IL16, GSK3A, SORL1, TMCO4, AQP9, REM2, LRRC61, WDTC1, BRD4, ZMYM6, AKAP17A, ARRDC2, TSPAN2, CDK5RAP3, RNF126, LY86, RAB43, MAP3K14, COMTD1, TIRAP, UCP2, ZC3H11A, DGKD, SAMHD1,
PTPN7, PNISR, TSPAN32, GHDC, FCMR, ECH1, SETD1A, TSC22D4, IDNK, PTPRC, CD22, RENBP, CYBA, NPL, SEMA4D, CTC1, CYTH4, CHPF, CAMK2G, SLC22A15, ZBTB37, ANKRD44, CDC42SE1, DENND4B, LOXL3,
C12orf42, PTPN23, PPP1R21, TSSK4, PRKCB, ZMIZ2, MYO9B, DOCK5, PRDM2, TELO2, ICAM3, TNFSF10, HSD17B4, KCNE3, KDM5D, MPP7, PABPC1L, MEI1, LLGL2, ADCY7, IL24, SF3A2, MKRN1, SLC49A3, GNG7,
PNOC, UNK, AMT, HEMK1, STK38, ZBED2, HS3ST3B1, DNHD1, ATF7IP2, USF2, SBF1, NFKB2, AMPD3, EMP3, CSAD, TNK2, ATF6B, LINGO3, ITGB7, CSK, PPDPF, TTC22, ULK3, DLEC1, HEXA,
ZNF783, TAPBPL, MRNIP, MS4A7, NIT1, DCT, BCL2L15, CXCL16, EHBP1L1, DDHD1, HLA-F, ZBTB25, CIITA, TMEM175, ACSS1, CA5B, STAT2, FGD2, PIK3R5, STIM1, COLQ, FLT3, ARHGAP45, ACAA1, ABCB1,
RNF125, BMP8A, MYO18A, STK26, CAPN10, AIFM3, GPRASP1, SH3BP1, GSDMD, CBFA2T3, CYTIP, IFI35, CXorf38, ERN1, SPI1, DGKZ, DUS1L, CBX7, ARL11, RFX1, SUSD6, BMP8B, IL15, ZNF397, TRIM41,
JUND, ZNF224, MSL3, PLA2G4B, C1orf162, SIGIRR, NLRP6, DDX3Y, BICDL1, DDX51, GSE1, EVL, FAM111A, AGAP2, SF1, PYGM, LAPTM5, FBXO9, GMFG, AP1G2, PRKRIP1, N4BP2L1, LRCH4, RORA, ZNF862,
FCGR2B, RIN3, RIPK3, ADAM8, PCED1A, JAK3, MX2, KCNK6, CACNB1, TRAF3IP3, WDR45, HLA-A, COQ8B, U2AF1, PCNX3, RASGRP1, MALT1, FUT7, KDM6B, TNFSF8, HSPBAP1, WNT7A, C6orf136, DUSP28, MDFIC,
CDKN2D, IRAK4, SEPTIN1, CNTRL, RAB37, TAF4, FTH1, IGSF6, RNPC3, TNFRSF14, CD44, TEP1, VIPR1, ZNF383, CASP10, RNASEL, ZFP3, DENND6B, POM121, EMB, SEC31B, CD1C, MAFB, DHX58, PGAP3,
HPS1, KAT8, UBE2G2, HVCN1, MED25, CCR6, ZFAND2B, DPEP2, CAMK1D, UBALD1, CD300E, TAF15, ZNF671, AIF1, CLSTN3, RNF44, PTPRU, SIGLEC9, ABCD1, GBP4, SIDT2, CCR1, TRPV1, MEFV, POU2AF1,
ZFYVE28, FAM117A, CIDEB, CYLD, XPNPEP2, HLA-DOA, CXCR3, TRERF1, TAFA1

Set: GSE60217 1 V 10 INOSINE HUMAN
Study: GSE60217
